BRD-K48803730_-666_MCF7_6.0_h_10.0_um
Homo sapiens, Harmonizome dataset LINCS L1000 CMAP Signatures of Differentially Expressed Genes for Small Molecules

Set type: small molecule perturbation
Association: gene-small molecule associations by differential expression of gene following small molecule perturbation
Measurement: gene expression by L1000 assay

Increased expression (90):
- 1060P11.3
- AKR1C3 (aldo-keto reductase family 1 member C3)
- AMDHD2 (amidohydrolase domain containing 2)
- ANG (angiogenin)
- BLNK (B cell linker)
- CACNA2D2 (calcium voltage-gated channel auxiliary subunit alpha2delta 2)
- CAMK2N1 (calcium/calmodulin dependent protein kinase II inhibitor 1)
- CDC42BPA (CDC42 binding protein kinase alpha)
- CHRDL1 (chordin like 1)
- CLDN3 (claudin 3)
- CX3CR1 (C-X3-C motif chemokine receptor 1)
- DDAH1 (dimethylarginine dimethylaminohydrolase 1)
- DDIT4 (DNA damage inducible transcript 4)
- DHRS7 (dehydrogenase/reductase 7)
- DKK3 (dickkopf Wnt signaling pathway inhibitor 3)
- DNAJC12 (DnaJ heat shock protein family (Hsp40) member C12)
- DYRK3 (dual specificity tyrosine phosphorylation regulated kinase 3)
- EIF5A (eukaryotic translation initiation factor 5A)
- FABP4 (fatty acid binding protein 4)
- FXYD6 (FXYD domain containing ion transport regulator 6)
- GALNT6 (polypeptide N-acetylgalactosaminyltransferase 6)
- GLRX (glutaredoxin)
- GRIA2 (glutamate ionotropic receptor AMPA type subunit 2)
- GSDMB (gasdermin B)
- GULP1 (GULP PTB domain containing engulfment adaptor 1)
- HEPH (hephaestin)
- HERPUD1 (homocysteine inducible ER protein with ubiquitin like domain 1)
- HOXA5 (homeobox A5)
- HOXB2 (homeobox B2)
- HOXB7 (homeobox B7)
- HSD17B6 (hydroxysteroid 17-beta dehydrogenase 6)
- IER3 (immediate early response 3)
- IGF1 (insulin like growth factor 1)
- KDELR3 (KDEL endoplasmic reticulum protein retention receptor 3)
- LAPTM5 (lysosomal protein transmembrane 5)
- LMO3 (LIM domain only 3)
- LOC100505650
- LRRC17 (leucine rich repeat containing 17)
- LXN (latexin)
- MANSC1 (MANSC domain containing 1)
- MEIS2 (Meis homeobox 2)
- MLF1 (myeloid leukemia factor 1)
- MLLT11 (MLLT11 transcription factor 7 cofactor)
- MMD (monocyte to macrophage differentiation associated)
- MME (membrane metalloendopeptidase)
- MMP10 (matrix metallopeptidase 10)
- MORC4 (MORC family CW-type zinc finger 4)
- MSN (moesin)
- MSX1 (msh homeobox 1)
- MTMR11 (myotubularin related protein 11)
- MYO6 (myosin VI)
- NES (nestin)
- NMU (neuromedin U)
- NRCAM (neuronal cell adhesion molecule)
- PAPSS2 (3'-phosphoadenosine 5'-phosphosulfate synthase 2)
- PBX1 (PBX homeobox 1)
- PDE4DIP (phosphodiesterase 4D interacting protein)
- PDLIM3 (PDZ and LIM domain 3)
- PERP (p53 apoptosis effector related to PMP22)
- PLIN2 (perilipin 2)
- PROCR (protein C receptor)
- PRUNE2 (prune homolog 2 with BCH domain)
- PSAP (prosaposin)
- PTN (pleiotrophin)
- PTPN6 (protein tyrosine phosphatase non-receptor type 6)
- RGS10 (regulator of G protein signaling 10)
- RNASE4 (ribonuclease A family member 4)
- RTN2 (reticulon 2)
- SCGB1D2 (secretoglobin family 1D member 2)
- SCGB2A1 (secretoglobin family 2A member 1)
- SCGB2A2 (secretoglobin family 2A member 2)
- SCNN1A (sodium channel epithelial 1 subunit alpha)
- SDC3 (syndecan 3)
- SERPINA1 (serpin family A member 1)
- SHTN1 (shootin 1)
- SLC25A14 (solute carrier family 25 member 14)
- SLC7A7 (solute carrier family 7 member 7)
- SPON1 (spondin 1)
- SYT1 (synaptotagmin 1)
- TBX3 (T-box transcription factor 3)
- TMEFF1 (transmembrane protein with EGF like and two follistatin like domains 1)
- TMEM176A (transmembrane protein 176A)
- TMEM176B (transmembrane protein 176B)
- TMSB15A (thymosin beta 15A)
- TPD52 (tumor protein D52)
- TPM2 (tropomyosin 2)
- VAV3 (vav guanine nucleotide exchange factor 3)
- WASF3 (WASP family member 3)
- WWTR1 (WW domain containing transcription regulator 1)
- ZNF589 (zinc finger protein 589)

Decreased expression (23):
CXCL12 THUMPD1 CRISP3 GRWD1 ASS1 SLC5A3 TATDN2 BPIFA1 CLDN8 RRS1 NAT1 GFUS ELANE AXIN1 IGFBP7 S100A9 CTSG CCND1 SPAG7 KMT5B GOLGA8A AZU1 AKAP8
